# CRCGN015_MCF10A.TP53.M_24H:O03

Organism: Homo sapiens
Source: Harmonizome dataset Carcinogenome Chemical Perturbation Carcinogenicity Signatures
Set type: small molecule perturbation
Association: gene-small molecule perturbation associations by differential expression of gene following small molecule perturbation
Measurement: gene expression by L1000 assay

UnTrt perturbation at 24 h in MCF10A.TP53.M (Carcinogenome)

Increased expression (29):
SPAG4, VAV3, E2F2, CNRIP1, SLC5A6, ID2, ARID5B, LGMN, SNAP25, IKZF1, SNX11, EPHA3, C5, AGR2, BPHL, GABRA1, AMACR, PKIG, LOC102724652, CA14, LIPF, HBB, ACTL6B, FBXO5, SV2B,
TRMT9B, PRDM13, NEUROD6, CA5A

Decreased expression (13):
- KRT14 (keratin 14)
- TM9SF3 (transmembrane 9 superfamily member 3)
- AKR7A2 (aldo-keto reductase family 7 member A2)
- ADI1 (acireductone dioxygenase 1)
- CRK (CRK proto-oncogene, adaptor protein)
- TIMM17B (translocase of inner mitochondrial membrane 17B)
- DERA (deoxyribose-phosphate aldolase)
- XPNPEP1 (X-prolyl aminopeptidase 1)
- NUP85 (nucleoporin 85)
- SLC7A5 (solute carrier family 7 member 5)
- TMEM94 (transmembrane protein 94)
- NAT9 (N-acetyltransferase 9)
- CASKIN2 (CASK interacting protein 2)
